Gene list: 9hr benziodarone
Species: Rattus norvegicus
Database: Enrichr library TG GATES 2020
Set type: genes differentially expressed in rat or human cells and tissues after a compound
Resource: https://toxico.nibiohn.go.jp/english/

Genes (520):
Znrf2, Slc25a42, Crls1, Carhsp1, Ivns1abp, Awat1, Tmem164, Timm8a1, Adam22, ZFP750, Por, Nat8f4, Abcb1a, Paqr9, Ppm1k, Usf3, Timm9, Gpcpd1, Isg20, Naga, Id1, Hsd11b2, Hpse, Akr1c3, Ccl9,
Plk2, Hspa1a, Tmem97, Rhbdf1, Mllt3, LOC134484068, Ankh, Palmd, Itgb5, Sdc4, Fnip2, Atf5, Gde1, Crat, RGD1559600, Fads1, Nbn, Tmem135, GM14744, Lin7a, Scly, Aopep, Mgat4b, Adcy10, Gabpb1,
CRXOS, Ppp1r3b, Cnksr3, Acot3, Mif, Decr2, Eif4ebp3, Fabp12, Adra1b, Sh3bp4, Arhgap24, Lhx2, Ppcs, Gskip, Tbc1d9, Chn2, Tp53i13, Dcaf6, Cxcl12, Cyp4f6, Shank2, Wipi1, Acbd6, Fam20b, Snrnp25,
Dscc1, Plcxd2, Spata13, Veph1, Tob2, Cpt1b, Emc6, Gucd1, Rhof, Dgkd, Trib3, Grb14, Plekha1, Ablim1, Tpst1, Fasn, Il6r, Cldn10, Bnip3, Eci1, LOC102550824, Ppm1l, Def8, Irs2, Cdk2,
Glt1d1, Nr2c1, Aass, Tent5a, Rnf144b, Enc1, Hycc2, Mreg, Mcm10, Retreg1, Cacna2d3, Mcrip2, LOC100912167, LOC102546784, Itpr1, Slc41a2, Creld2, Tmem106b, Dio1, Colq, Vnn1, Trim24, Rasd2, Bmf, Tfrc,
Wfdc3, Tbl1xr1, Slc25a12, Slc22a23, Rtn4rl1, Irx1, Pklr, Map7, Them7, Ppp1r14a, Stk24, Hao2, Coq8a, Qpct, Hltf, Tmem263, Tfdp2, Ppara, Rab40b, Fam149a, Cars1, Map7d1, Aig1, Alas1, Coq10a,
Tsc22d3, Akap5, Clic2, Bdh1, Cyp4a1, Stim2, Snx10, Fgf1, Aldh1a1, Slc4a4, Nceh1, Ago1, Ugt2b34, Hjv, Pex11a, Ptprf, Fam171a1, Psmb9, Acot1, Cited2, Got1, Cpt2, Nrep, Gas6, Cenpq,
Fads2, Tmed5, Me1, Rxrg, Jpt2, Sds, Cdh11, LOC102550246, ALDR5, Optn, Pmepa1, Slc16a10, Angptl4, Sorbs1, Abhd6, Spmip11, Nat8, St3gal6, Ciao2b, Gadd45a, Cul2, Pnpla8, Arhgap26, Gucy1b2, Csk,
Akap1, Tom1l2, S1pr1, Gpd1l, Pald1, Lrp3, Chpt1, Hadha, Ptms, Dynlt3, Ehhadh, Myrf, Smim24, Cyp2j4, Itga7, Per2, Creb3l3, Scnn1a, Lims2, Atosa, Tspyl4, Adgrl1, Lrsam1, Cdc42ep4, Dusp5,
Cavin3, Syne2, Acly, Ap3s1, Abhd15, Oaf, Hdip1, Hsd17b12, Lgals2, Pigu, Rrs1, METTL7A1, Lpin1, Apol9a, Meox2, Inhba, Rin2, Acot8, Mmp14, Tmem120a, Phlda3, Abcg8, Rbmxl1, Tbx3, Kmo,
Plin2, Tmem14c, Tlcd4, Acot7, Tmem86a, Slc13a4, Hccs, Pex16, Prkab1, Ablim3, Fgf21, Vwa8, Gstt2, Ptprr, Plin5, Eif2ak3, Prkaca, Slc13a2, Miox, Abhd2, Fam171b, Rfc3, Aco2, Aen, Crem,
Cdc50b, Pex3, Hacl1, Tbcel, Oaz2, Ttc8, Synpo, Bcl2l11, Snx11, Stac3, Fbxo21, Otub2, Igfbp2, Dst, Zfp385a, Rab30, Bfar, Lrp5, Ppp1r15a, Tor3a, Apol7a, Tnfaip8l1, Ppp2r2d, Mdfic, Gnpnat1,
Tsc22d1, Mcm4, Slc25a33, Prkar2a, Miga2, Pkdcc, Klf12, Klf11, Ddhd1, Slc17a2, Tgm1, Pls1, Epha7, Acad11, Acot4, Slc25a20, Ulk2, Hamp, Adipor2, Krt23, Nt5e, Hsdl2, Foxn3, Plxna2, Myo5b,
Dipk1a, Mtmr12, Chka, Gys2, Ddit4, Thrsp, Gpt2, Elapor1, Abtb3, Il1r1, Pygl, Arhgap42, Slc12a3, Mlycd, Pex14, Fitm2, Topbp1, Eci2, Cldn3, Rtn4rl2, Acot2, Mgll, Kcnh1, Sgms1, Gstp3,
Lgr4, Myorg, Gtf2b, Cyp4a3, Tmem38b, Cd320, LOC102554026, Sik2, Sebox, Pld1, Rb1, Ccne2, Nek1, Nfe2l1, Edem1, Cacna1d, Lipe, Zhx2, Zbtb1, Sult1c2a, Abcc2, Golph3l, Card10, Fbxl17l1, Pnkd,
Fkbp5, Crybg2, Prkaa1, Ube2h, Slc16a6, Tcea3, Mmd2, Gclm, Atp6v0a2, Parp14, Ptprd, Dhdds, Gpr68, Foxp2, Dusp1, Crot, Acot12, Timm10b, Psme4, Cks2, Serpinb9, Mpped1, Rnf39, Sec14l2, Aplp2,
Dnajc12, Parp4, Lto1, Ankrd28, Adamts7, Rcan2, Cyp2f4, Pdxp, Slc66a2, Sun2, Gtf3c3, Sorl1, Cadm1, Flvcr2, Slc6a9, Kank1, Osbpl11, Slc25a23, Igdcc3, Sptan1, Gpat4, Aqp8, Tent5c, Iqsec1, Asl,
Slc23a2, Krt18, Isoc2b, Rangrf, Pcdh18, Snx24, Ech1, Ugdh, Prr15, Hadhb, Tbc1d31, Acmsd, Rab9a, Irak3, Cmtm8, Mospd2, Dhcr7, Pfkfb1, Limk2, Tbl1x, Pmm1, Tnfaip3, Mcm3, Coq10b, Tmem131,
Kifc2, Nap1l1, Sidt1, G0s2, Sgk1, Ptpa, Ptdss2, Extl1, Akap8l, Adck5, Rarb, Paip1, Cisd3, Plekhb1, Rfx7, Pde4dip, LOC501038, Pank1, Myo1b, Etfrf1, Olr59, Poteml2, Adh1c, Rarres1, Pdk4,
Chic1, Dcn, Slc22a5, Avpr1a, Fkbp4, Hipk2, Hes6, Lpcat3, Myd88, C2cd2l, Rnf141, Abcg5, Psat1, Aox1, Irf2bp2, Vcl, Epb41, Zfp266, Kif21a, Akr7a3, Scd, H6pd, Gck, Mef2d, Nim1k,
Dapk1, Slc19a2, Mrps33, Chmp4c, Bbs2, Nr0b2, C2h4orf46, Mcm5, Pgrmc2, Klhdc7a, Lrrfip1, Txnip, Micu2, Ghitm, Mlxipl, Slc17a3, Hdc, Caprin1, Whamm, Cdc45
